# GALE

Organism: Homo sapiens
Source: Harmonizome dataset LINCS L1000 CMAP CRISPR Knockout Consensus Signatures
Set type: gene perturbation
Association: gene-gene associations by differential expression of gene A following perturbation of gene B
Measurement: gene expression by L1000 assay

UDP-galactose-4-epimerase. This gene encodes UDP-galactose-4-epimerase which catalyzes two distinct but analogous reactions: the epimerization of UDP-glucose to UDP-galactose, and the epimerization of UDP-N-acetylglucosamine to UDP-N-acetylgalactosamine. The bifunctional nature of the enzyme has the important metabolic consequence that mutant cells (or individuals) are dependent not only on exogenous galactose, but also on exogenous N-acetylgalactosamine as a necessary precursor for the synthesis of glycoproteins and glycolipids. Mutations in this gene result in epimerase-deficiency galactosemia, also referred to as galactosemia type 3, a disease characterized by liver damage, early-onset cataracts, deafness and mental retardation, with symptoms ranging from mild ('peripheral' form) to severe ('generalized' form). Multiple alternatively spliced transcripts encoding the same protein have been identified. [provided by RefSeq, Jul 2008] (NCBI Entrez Gene Database, 2582)

Increased expression (250):
GNAS PEG10 DPYD ALB XIC SDC2 ASPN PLS3 RGCC FGG KIF14 CLEC2B TNFSF10 CD163 PBX3 ACSL1 ADGRL2 LSM5 PRKAR2B PLOD2 PDZD2 EFEMP1 MECOM MPZL2 CNN3
LYN LRIG1 CADM1 NNT SRSF1 SCARB2 HACD3 MAFB SOX11 CD164 FZD6 SLC35G2 AKR1C2 PPL CD14 DEFB1 PEG3 DLG1 TRPS1 LMO3 RDX ELP1 ELOVL5 GLUL LEPROT
SERPINA1 SELENOP NAV2 ACTB ATAD2 ALDH3A2 ID1 ADAM9 PCLAF CD55 CXCL10 HNMT ELOVL2 VTCN1 NPTN MTUS1 ACSL3 CFI CITED2 LIMCH1 COL5A2 GBP2 SLC16A1 C14orf132 ADAM10
SPRY1 ME2 CTSH ADGRF5 FOXO1 CTNND1 EXOC5 SIRT3 EMP1 SPIN1 IL6ST FGA PGC NRIP1 AHCYL1 PALMD ORM1 PTGER3 TMEM126B DYNLL1 FNDC3B ZNF281 NINJ1 ENTREP1 SLC5A6
TASOR2 NBPF10 DKK1 PCDH17 CAV1 CPE BCL6 FRS2 ABCA1 ARHGEF12 PLIN1 INHBB ECHDC3 LTA4H IGF2BP3 CHP1 CDA HSD17B6 FLT1 TGM2 LRRFIP1 MPPED2 MEIS2 FAM3C OSMR
PHACTR2 SAA4 TENT4A ANXA1 MGP CLIP1 USP34 CAPRIN1 SERPINA3 NFAT5 NDFIP1 KANK1 WWC3 HHEX IGFBP5 UBA6 ATP6V0E2 AFF1 F13A1 VSIG4 MAN2A1 CD93 LY96 EIF4G1 NELL1
TLR4 KTN1 HSPE1 SPTSSA SMARCA1 PIK3C2A BAG2 POLR2D CLDND1 AMBP RTL8C NIPBL ANXA3 GRK5 MCFD2 GPATCH8 ANKRD17 ZEB1 ARG2 GPR37 MS4A4A ZMIZ1 ARHGAP29 ARL6IP5 RERE
TRIO KPNB1 LMO2 MT1E CNTN1 LMAN1 ARMCX2 ZNF43 SC5D ID2 RGS5 SERPIND1 EREG GALNT2 SFTPB MARCHF7 POSTN DUT ASPH CBX6 WFDC2 KLF7 PNMA2 OLFML2A FCGR2A
ABAT CHI3L1 AIM2 RAD51C ITIH2 GBA1LP KCNJ2 USP6NL TM7SF2 NPEPPS RAB23 ISOC1 SLBP CANX TTR SMCHD1 EML4 MEN1 MTARC1 DDR2 CAMK1 B4GALT1 KIF5B HIPK3 CELF2
ARHGEF6 COL15A1 ANKRD10 NCK1 TUT4 TNFAIP8 COPS2 CMAHP CALR TRIM22 FASTKD3 PDE8A EMC2 FGB PPIG MAPK14 SQLE SENP6 ITPR1 APOH KDM6A ECHDC2 ACSL4 TENM3 NFKBIE

Decreased expression (249):
TFF1, MAP7, S100P, SERPINE2, RPS4Y1, FGFR3, PUF60, CRIP1, ITM2C, STK10, KRT20, AGR2, LCN2, MUC2, HEPH, QPCT, OLFM4, PROM1, AQP3, ACP5, MSMB, WFDC1, HMGCS2, LGALS4, SLC44A4,
JCHAIN, TPM2, TFF3, LTF, CXCL5, SLC1A1, CYBA, FCGBP, UGT2B28, AGTR1, SRPX, CEACAM5, TCN1, GMDS, PDZK1IP1, CXCL3, TSPAN8, SPINT2, VCAM1, GAPDH, ABCG2, CDH17, DES, CSTA, SRGN,
PTGDS, RNF125, SERPINB5, MLF1, FAR2, CYP3A5, FERMT1, MUC5B, ANXA13, CLCA1, PRUNE2, ECM1, STEAP1, SPINK4, EEF1A2, BUD23, AQP1, SDC1, PIP, ASS1, CRISP3, ELF3, PDGFRA, FEZ1, GSTZ1,
SERPINB6, EEF1D, SLC4A4, EIF4EBP1, XPNPEP1, CDC20, BHLHE41, SPON1, DDIT4, SLC25A46, INAVA, ARPC4, TUBB2A, IFI6, NKG7, PDZK1, NLRP2, EPCAM, AEBP1, NANS, PSMB9, SLC3A1, TM4SF20, MMP1, ADAMTS1,
SNCA, BAMBI, ANXA6, FBLN5, CEACAM6, TAPBP, CREB3L1, NPIPB3, ITGB4, DACH1, KRT19, CDH1, GNPTAB, NTS, BAX, SMARCD2, PBLD, FSCN1, GAS6, LY75, UROS, RUNX3, SLC27A2, CXCL8, ACE2,
CAMP, GBA3, TECR, PTPRCAP, SLC12A2, MUC13, MAGEA3, QPRT, MYO1D, TNNT1, NCALD, SLC6A8, PRKACB, CASP10, GPM6B, TARP, ATP2A3, PYCARD, AKR7A2, FA2H, SLC16A6, PCTP, ADO, COG7, GPX2,
CRYM, PSMB8, IL6R, CRYAB, MCUR1, EIF1AY, COPS7A, GREM1, TENT5C, CA2, CTSW, USH1C, LGALS1, ATF5, CLIP2, MAL, NDUFB7, BIRC2, SI, MFAP3L, REG1A, MAP4K4, CHAC1, TOX3, MUC5AC,
TNIP1, TSPAN1, RARRES1, PRR5, MYCL, NDRG1, RCAN1, VIM, PLP1, BCAS1, SLC67A1, TRPA1, CPA3, HSD17B8, AMDHD2, CYTL1, ATF4, FST, POF1B, CYC1, SLC5A1, GCNT3, ALDOB, DKK3, CDC42,
REX1BD, GRWD1, ANO10, NQO1, EIF5A, PYGB, TCF21, SIRT5, IFI35, TIMP4, MAGEB2, PDK4, BIRC3, COL11A1, FXYD2, LMCD1, SORL1, TRH, MIPEP, NDNF, KLF6, AKR7A3, KDM5D, HACL2, IKBKE,
RNF187, TRIM14, RAP1GAP2, HSD17B2, RGS1, CHMP4A, ADAT1, PIP4K2C, DNAJC12, CIRBP, MGAM, NEFH, INHBA, LEFTY1, NTRK2, TKTL1, BICC1, TNFRSF14, ESRP1, VNN1, FLNC, FXYD5, MYRF, SLC26A3

Link: https://ncbi.nlm.nih.gov/gene/2582
